Organism: Homo sapiens
Source: BioGRID ORCS
Library: Bassik Human CRISPR Knockout Library (CRISPRn, knockout, Cas9)
Format: Pool, phenotype screen
Genes scored: 20467
Analysis: Robust-rank aggregation (RRA)
Hit criterion: Score.2 (p-Value) < 0.001
Study: Gaidt MM (2021), PMID 34759314

Hits (13):
- TRIM33 (tripartite motif containing 33): RRA score 9.66e-09
- VMP1 (vacuole membrane protein 1): RRA score 1.27e-08
- UBA3 (ubiquitin like modifier activating enzyme 3): RRA score 5.37e-08
- USP18 (ubiquitin specific peptidase 18): RRA score 8.09e-08
- NFIC (nuclear factor I C): RRA score 1.28e-07
- PTPN1 (protein tyrosine phosphatase non-receptor type 1): RRA score 2.1e-07
- NAE1 (NEDD8 activating enzyme E1 subunit 1): RRA score 2.11e-07
- MORC3 (MORC family CW-type zinc finger 3): RRA score 2.65e-07
- NF1 (neurofibromin 1): RRA score 2.69e-07
- TAF5L (TATA-box binding protein associated factor 5 like): RRA score 3.01e-07
- RNF7 (ring finger protein 7): RRA score 3.19e-07
- EFR3A (EFR3 homolog A): RRA score 4.27e-07
- PI4KA (phosphatidylinositol 4-kinase alpha): RRA score 4.87e-07

Screen: Regulation of IFN response in BLaER1
The authors screened for genes that negatively regulate IFN using Viperin accumulation as a readout
Cells: BLaER1 (Lymphoma or Leukaemia Cell Line)
Setup: Timecourse, 3 Days
Phenotype: protein/peptide distribution
